BRD-K43620258_3,5-dichloro-2-hydroxy-N-(2-methoxy-5-phenylphenyl)benzenesulfonamide_SNUC4_6.0_h_80.0_um
Homo sapiens, Harmonizome dataset LINCS L1000 CMAP Signatures of Differentially Expressed Genes for Small Molecules

Set type: small molecule perturbation
Association: gene-small molecule associations by differential expression of gene following small molecule perturbation
Measurement: gene expression by L1000 assay

Increased expression (96):
1060P11.3, ACKR3, ADGRF5, AKR1B10, AKR1C1, AKR1C2, AQP1, AREG, BAG3, BLNK, BTG2, C4BPA, C6orf62, CADM1, CASP1, CCR2, CD9, CERK, CXCL11, CXCL14, CYBB, DDIT4, DEPP1, DHRS3, DSP,
DST, DUSP1, E2F2, EIF5A, ELL2, EMP1, ENC1, ENO1, EXT1, FGFR2, FHL1, GABRP, GADD45B, GBP1, GRB10, GSTM3, H2AC6, H4C3, ID1, IFI6, IGFBP5, IGFBP7, IGHD, IGHM, IGKV1-5,
IGKV4-1, IGLJ3, JAG1, JUP, KCNJ2, KLF4, KLF5, KRT18, KRT19, LAPTM4B, LDOC1, LGALS3, LYZ, MBNL2, MMP7, MYO6, NDNF, NEDD9, NFIL3, NRGN, NTRK2, PCDH9, PIEZO2, PLIN2, PRNP,
PTP4A3, RBP4, RYBP, SDC4, SFTPC, SLC16A3, SNAI2, SOX9, SRGN, STAT1, SULT1C2, TBXA2R, TFPI, TIMP1, TIPARP, TLR4, TM4SF1, TSC22D3, TXNIP, VTCN1, VWF

Decreased expression (40):
ELOVL6 TARP GRWD1 ACLY ZBTB18 POLR2I FGFR4 NAT1 TCN1 YKT6 NPDC1 NIPSNAP1 GAS1 MAGEA3 HOXC6 SLPI TFF3 COCH RBP1 CD81 HMG20B RPS11 ALOX5 GOLGA8A PAN2
FABP6 WASHC4 FCGBP IL1R2 SERPINB3 SKP1 B3GNT1 MAGEA6 NME4 PGBD5 PLK1 RUNX3 AKT1 HPGD FABP5
